Set: CPC006 VCAP 6H-pf 750-80.0
Species: Homo sapiens
Database: Enrichr library LINCS L1000 Chem Pert
Set type: genes differentially expressed after treatment with a drug or compound
Resource: https://clue.io/

Up-regulated or higher (124):
CALU HBB RPA1 SPAG7 CBLL1 WNT7A PKLR IPO7 FBXL12 FRMPD4 TGFB2 XBP1 KERA KCND3 REEP4 ASRGL1 RRP8 JUN GPR137 PPP1R14B AFF1 SMNDC1 NPHP4 INF2 STX1A
ACAA2 CEP85 CYSLTR2 CA14 KCNA2 TBC1D9 ALDH18A1 MVB12B ABCA4 DUSP3 RIMS2 CAPN9 ASMT DNAH6 RREB1 GYG2 PAX4 FLNA GUF1 TCF12 CREB1 FLT1 NOX1 NNT ATG13
NPEPL1 ZXDC WSB2 CDC40 ARHGAP33 ARHGAP11A ALG6 ITFG2 IL12A DICER1 MNAT1 SYNRG ABCA6 HOMER2 REEP5 AGK ITGA7 AURKA IER3IP1 CA4 AQP1 IGFBP1 CCKAR FKBP1A NRIP3
PSG3 PIGC EDA2R ATAD2 GULP1 CEP76 EDA HOXB8 CDKN2D FN1 ZZEF1 CNDP2 ZSCAN12 PPP2R5D KIAA0509 FAM13B COCH PPP6R1 DCAF11 ABCA5 ADH5 ZYX SOX11 RRP1B ZXDB
NOTCH1 ATP6V1C1 HTR2C TGFBR2 DOP1A NPAS2 SEC23A HSPA14 APP BHLHE40 AKT1 ZNF148 PROS1 ARHGAP35 CRBN ZSCAN16 HDAC6 GOLGA2 KCNA10 CDC14B DPF2 IDH1 HTR3A TAF6

Down-regulated or lower (56):
TUBB6 ABCG1 DAP FRAT2 GUCA2B CD1B CD86 HLTF C8A FRAT1 HLF PSMD9 IL21R BTN3A1 ERAP1 GMIP ANXA11 DDX5 TIMM17B TMEM109 SMC1A CCND3 APC DAXX SQOR
DMAC2L OXCT1 HFE ITGB5 HROB ARHGAP25 PLEKHH3 CGGBP1 CCDC144A EGFR AKR1A1 LOXL1 PLS1 HAMP MYL9 CD84 ASGR1 BAD CASKIN2 EXOSC5 MIF CDKN1C GPATCH3 ADRA1A TP53BP1
DDX28 ASB1 CD44 ANKRD36BP2 AKIRIN2-AS1 RPN1
